Set: Rimonabant (Hydrochloride)_HS-578T
Species: Homo sapiens
Database: Harmonizome dataset Tahoe Therapeutics Tahoe 100M Perturbation Atlas
Description: Rimonabant (Hydrochloride) perturbation in HS-578T cell line (Tahoe Therapeutics)
Set type: drug perturbation
Association: gene-drug perturbation associations by differential expression of gene following drug perturbation
Measurement: gene expression by RNA-seq

Increased expression (100):
VEGFA, TRIO, SPOCK1, BHLHE40, CADM1, KCNMA1, MYH9, ATP13A3, PTMA, NAMPT, PTK2, EEF2, TIMP3, CALR, PLOD2, UBR5, BNIP3L, NAV2, ANKRD11, TNIP1, NPM1, SMAD3, USP3, FMNL2, HSP90AB1,
ESYT2, COL6A3, MATR3, TMSB4X, PDIA6, P4HA1, SPTBN1, ERO1A, MARCHF6, OGA, ARRDC3, HNRNPU, RPL3, KDM3A, DOCK5, PPP2R2A, CAMTA1, PPFIBP1, MRTFA, YWHAQ, VCAN, HIVEP2, ITGA2, FAM168A, HNRNPH1,
PRELID2, HSPA8, RPL7, INSIG2, PDE8A, ZFAND3, ZNF292, TOP2B, HSP90B1, KLF7, TNS1, SEC61A1, UBC, STAT1, FAT1, AGAP1, CTNNA1, HNRNPR, PPME1, GNAI3, PRKDC, RLF, DYRK1A, EEF1A1, ACSL3,
WSB1, SYNCRIP, MLLT10, COL7A1, DDIT4, PPP6R3, RPL4, MGAT5, QKI, PTP4A2, MACF1, SLC20A1, RPL17-C18orf32, NEDD4L, COPA, FNDC3B, RBM39, TRA2A, HNRNPA2B1, RNF24, FGFR1, SRRM1, CALM2, RHOA, RPL14

Decreased expression (100):
IGFBP3 FN1 GAPDH SERPINE1 NDRG1 NKAIN3 LOX COL1A2 PDLIM5 GLIS3 ACTG1 MT2A VIM ZBTB20 RPL35A EGR1 PALLD ST3GAL1 TGFBI LIMS1 HLA-B HMGA2 VCL ANKRD28 WWTR1
PHLDA1 CXCL8 MBNL1 F3 LOC112694756 ZNF644 MAP1B GOLGB1 CYB5R3 ARFGAP3 MARCKS FTH1 TMSB10 EDIL3 OSMR TMEM158 SEMA5A IFI6 POSTN PTPN12 SLC39A14 CALD1 LDHA INHBA RABGEF1
NABP1 DPYD KPNA4 MT1X FBN1 RSU1 ZSWIM6 HMGA1 RAB7A ZBTB38 MYADM VPS13B STC1 ANKRD12 CMIP TIMP1 SLC38A2 MAML2 TAGLN2 TFPI S100A6 SLC4A7 BPTF KPNB1 DUSP6
RAB2A CCND1 PHLDB2 LGALS1 PSME4 GFPT1 HLA-A IGFBP7 COL3A1 MMAB B2M SEC31A AKAP9 AHI1 GSK3B TTC3 COL1A1 AFF4 LRRFIP1 DPYSL3 COPB2 RPS6KA3 PDE3A LRCH3 PTGS2
